Organism: Homo sapiens
Source: CM4AI KOLF21J CRISPRi Gene Perturbation Atlas, Harmonizome

Up-regulated genes (247):
VASN VN1R2 PAGE2B TTC29 THNSL1 PNLDC1 ADRA1B RGS10 DNAJC30 EREG MFAP4 MAEL CIITA TBC1D26 CIMIP2B TMEM275 KLK7 SGCG CDH6 POM121 ITIH6 OR5V1 ASB10 UPF1 MEIOSIN
TRPV5 ROPN1L GMFG SSTR3 CPHXL GIPC3 DNAH12 GPR20 TMPRSS13 GDA ACAP3 IRX2 GPT DRD2 AP3S2 H3-7 CCNA1 POU6F1 PSG3 MUSK IRX1 ALDH3B1 NAV1 OR2AG1 CAPSL
KLK4 TLE6 PCDHGA11 TAF3 DNAH10 ATP12A DNAI2 ZFP36 GJC2 HCLS1 TLR6 GREP1 FBXO21 ZBTB9 LHX2 PTGER4 CARNS1 POF1B CDH12 EBI3 AKR1C2 RSPH4A CORT TMEM121 TACSTD2
NEMP1 MUCL3 SIGLEC7 SPICE1 RD3 SNTN SMIM31 RIMBP2 H1-8 ZACN EIF5AL1 ZNF683 TSR2 EDAR S100A3 RLF MAL CSF1R GABRB1 PPP3R1 CXCR5 FAM180A RSPO3 TDRD1 PPP1R14C
RTBDN AGAP2 ENTPD4 GOLGA6A CCDC63 FBXO47 TMEM276-ZFTRAF1 FBXO43 TDRD10 SOX14 HBA1 SMKR1 CD36 FXYD2 APLN POTEJ TRIM77 GYPB DUSP29 EDN2 CTXND1 NAA11 PRR15L H1-2 SDSL
SLAIN2 DEFB108B CD80 GATA6 PRDX4 GABRA4 DCST1 IHO1 PROX2 UTS2R SPINK6 PLAC8L1 SH2D6 TSPAN11 GPX6 ADGRF5 PGC MCC GTPBP6 EML2 ITGB7 KLHL33 AGTR1 SLC7A14 MUC16
RUMY1 GLDN RHOJ LPA ASB9 LAMP5 PLGLB2 IL33 MINAR2 SHB PITPNM2 SCAF1 CHRND ADHFE1 LONRF3 C17orf113 LY86 CD8A ACSL5 PRR12 COXFA4L2 GREM1 SYCP2 FGF4 ADAD2
MLC1 FARSA ACE2 DNAJC25 MRLN CADPS NF2 EFCC1 MYZAP KLHL10 KRT222 MYOT PCDHGB4 CHRNA6 CAPN9 FLRT3 AIF1L CCDC87 SIPA1L2 NTRK2 SLC25A6 ARHGAP20 GPR21 C16orf78 SLC2A5
RNF4 CIMIP2A VN1R1 RAD51AP2 SLC26A9 RP1L1 SPINK14 GPR12 IL21R CCL25 PCDHGA7 SOSTDC1 VSIR FETUB RNF113B AGBL4 LAPTM5 ZNF324 SPINK9 GPR68 PRDX6 FZD1 RABL6 TNIP3 KCNK16
GALNT5 SLC4A1 ERVV-1 ACKR1 VXN CCDC9B LURAP1L LGALS9 OTOR MADCAM1 SPDYE11 CD300LD PPP1R12C CCR4 CD200R1L MFAP5 BOP1 MICOS13 NCBP2L GRAP TCP11L2 KLHL34

Silenced gene: PGRMC1
